Gene set: BRD-K42804674
Species: Homo sapiens
Database: Harmonizome dataset LINCS L1000 CMAP Chemical Perturbation Consensus Signatures
Set type: small molecule perturbation
Association: gene-small molecule associations by differential expression of gene following small molecule perturbation
Measurement: gene expression by L1000 assay

Increased expression (219):
CAB39, CUL3, KHSRP, AHCTF1, BCL11B, HMGCR, UBR2, PPP1R10, MAPK14, KCTD5, GCNT1, SHQ1, B4GALT1, RNF103, TM9SF2, YRDC, PIK3R4, TBCC, ELL, PADI4, SRF, CERT1, GMDS, PPP2CB, BST1,
GPBP1L1, BTF3P11, PJA2, KLHL21, ZBTB18, PLPPR2, AGPAT1, PLAA, RMND5A, GIGYF2, FXR2, SLC43A1, AKAP9, SLC35D1, BTAF1, SRPK3, FAM117A, KLHL26, NUP133, TARDBP, HAS1, YBX1, ATP2A2, NUCLEOLIN, HIPK1,
PLPBP, CHPF, RSU1, MIR22HG, SSBP3, RTN3, ZFAND5, FAM53C, TOPORS, ATP2A3, CALCOCO1, SNIP1, PTPRN, DMPK, ADIPOR1, AAMP, CEP104, NAB2, PLAUR, SORT1, RNF11, PPP3R1, HDAC5, MACO1, H2BC21,
BRD2, SRP14, AMPD2, FOSB, STK38L, MAP2K1, NFYA, SSUH2, SLC28A3, CSDE1, FAU, SRRM1, TBC1D4, PRUNE1, INPP5A, RRAGA, ERCC6L, TOP1, MEF2D, ZXDC, KIDINS220, KIAA0513, CACNA1H, PLEKHM2, ZFAND3,
ADI1, CDK9, NDEL1, PTPN22, CBX4, ATP2C1, HMGXB3, YTHDC1, NCOA3, EDEM3, CRELD1, MAB21L2, CAMK2B, KDM2A, TOB2, DYRK2, RAF1, SERTAD3, DLG2, SAMD9, JARID2, NR1I2, CD164, GALNT3, MFAP3,
C2CD2L, TOR1B, ZNF331, PI4KA, A1CF, MAPK6, CITED2, GFPT1, SLC39A14, BAG6, ESD, CSTF2, WAC, SAFB2, ACSL3, PABPC4, PADI2, UBE4B, ZNF395, GIT2, JUP, SCG5, CERK, ANKHD1, WIPF2,
SERINC1, CDC27, ZNF668, KLHDC3, TUBA1C, DUOX2, LYST, ATP6V0A1, MED20, PIK3CG, COPA, PCSK2, GNL2, CMTR1, ATP6V1E1, ISCA1, LMBRD1, ULK1, SPARC, GOT1, BRD1, TRPM4, LEFTY1, SLC12A6, CTSV,
HSP90AB1, CLK3, UBE2B, RPL7A, OXSR1, GLUD1, CUL2, COX17, MTCH1, CNNM1, RAB5C, LTA4H, AUNIP, TMBIM1, OSBP, PCF11, LIG4, FRAT2, GLG1, MLXIP, NOP10, RIOK3, ELOA, PCBP2, OSBPL9,
NAA50, TOR1AIP1, BCAS2, UBAP1, MAP2K3, TSC22D2, DNAJC3, ATP5IF1, ACTA1, AMBRA1, AKR1A1, PANK4, SV2A, ATP6V1A, PKD1, RNF122, WDR37, PPP2R2A, FHL1

Decreased expression (271):
AKT1 DRAM1 CHAD SPINK5 FAT1 CRIP1 ASTN2 WWC1 SCNN1B ANOS1 ZNF112 SNCAIP CST5 CENPX PALMD PHC3 LINC01565 ACSF2 MDK GPR161 GPR143 PAEP ADAMTS3 LYRM1 LACTB2
POLE2 SLC35D2 PON2 BCAS1 HAUS7 EVA1B FGF3 TGFBR3 ROR2 FGF20 NR2F1 FBXW4P1 FRAS1 ARHGEF15 RASGRF1 CASP6 HOXB7 SHC3 PIWIL2 DMBT1 IL20RA SEMA3G SCUBE2 TEX264 OGFOD3
METTL9 RAMP3 RPL23AP32 ZNF587 CCDC170 HHAT GSDME ZNF821 PNMT CCDC57 ABCA3 LAMA2 CXCL14 EGFR RMND1 ESR2 H2AJ SEMA6A RANBP17 RBPJL MID1 NECAB3 ADAM17 PLPP2 HYAL4
CDH5 CCDC91 SLC34A2 IKBKB CYP2U1 TAOK1 HLA-DRB6 GGT5 TREX2 LPAR1 GSS MEAK7 GABRE UNKL NLGN1 P3H4 MBTD1 DLG5 PWP1 TYMS SCN5A JMJD7 GSTT2 SCIN EEF1D
MFSD11 SBSPON SULT2B1 PMP2 S1PR5 TCIM ZFP2 UBL4A SNUPN MAPK13 IRAK1 MMRN2 ADGRL3 DYM ACVRL1 NPAS2 FBXW12 MASP1 PMVK ASPSCR1 ANXA9 DENR WFDC2 ASMTL-AS1 SLC24A1
ATP8B1 SPN FBN2 PODNL1 DCTPP1 GATB ADCYAP1R1 BLVRA SLC67A1-AS LIG3 CRYBB3 TLCD3A EEA1 SFMBT1 PTGER1 MKRN3 SMAD6 CACNA1D NMT2 TRH CDC14B TRADD NME6 FOXP3 PTK6
CCR8 POLL ZNF611 IGF1R NBR2 MPZL2 GUCY1A2 FAM174B QTGAL GCNT3 SPAG4 LIFR DDX52 TNFRSF9 BDNF TEX28 CLUL1 PLAT WFDC1 NEDD4L PPP1R26 XPA CSTF1 CYBC1 HYI
SHB CEP112 INTS14 ZC2HC1C ZNF721 FZD1 ZNF623 TRIM9 LGALS13 NFIB SEMA4F MAN2B1 NPY2R CX3CL1 TFAP2C PTPN3 EFNA4 CDCA4 MALL CIB2 CCDC85C PANK2 LAMB3 NRIP2 CEP170B
MRPS30 SDHA CD151 REV1 CDC42EP4 FOXD2 HOXB1 EPHB4 SLC28A1 CFAP46 NUP43 MYLK3 MAGI2 RET HKDC1 TRIM14 AQP5 LAMA3 ZBTB20 FRMD4A WNT11 SLC35F2 CH25H RAB8A DCPH1
LMAN1L SNCG HAUS2 APEX2 XYLT2 NPY6RP HAUS4 PRKD3 C6orf15 PSMD7 RXYLT1 OXLD1 PTPRU RAN LAMC3 NT5C NECTIN1 DGCR6L NPIPB3 ZIC4 HEY1 PSG1 CLIC5 EMID1 B3GAT1
MET FN3K HLA-DPA1 DIP2A CGA BMP4 FMO1 SMS NTRK3 SMUG1 LHX2 MOCOS DTNB ZNF180 CHRNB3 NAT9 EIF4E KAZALD1 GPALPP1 NRXN1 ADCY3
